CCDC18
Homo sapiens, Harmonizome dataset CM4AI KOLF21J CRISPRi Gene Perturbation Atlas

coiled-coil domain containing 18.  (NCBI Entrez Gene Database, 343099)

Set type: gene perturbation
Association: gene-gene perturbation associations by differential expression of gene A following perturbation of gene B
Measurement: gene expression by RNA-seq

Increased expression (237):
REG4, CELF3, ANKRD22, IL22RA1, ADRB2, MILR1, PKP1, GPR151, CNTNAP2, CASP4, SIRPB1, ENTHD1, SLC26A9, COX7A1, ATP13A5, RAET1E, CETN1, TSSK4, HLF, ABCC9, CSRP3, FAM167A, ZNF503, SART1, GJA10,
GNRHR, SLC37A2, PRDM12, LGALS4, GALR3, ATP1A4, CRYAA, SPACA4, NMUR1, ABCA6, CRH, ZNF556, PAX7, ARHGAP36, CEP295NL, SIGLEC5, XCL1, ASB17, DIRAS3, TNIP3, TRIM77, SIGLECL1, CYP4A22, PRB4, ACKR5,
DERPC, ALPG, ANGPTL8, SEPTIN14, CES4A, PLG, GBP4, FRG2C, PKD2L1, GIPR, TBXT, RTL9, KIF1C-AS1, NHERF4, SYSRN, LOC124903233, SRARP, SPAAR, UBE2L5, DNAAF6, VXN, DIPK2B, ADRB3, SAG, BARX2,
PRR18, CFAP45, MIP, SLC45A2, GZMK, AWAT1, HAPLN2, CKM, MAG, SAA1, GDF7, MYEOV, FCMR, XKR3, GPR37L1, ZNF705A, ZNF705D, OSTN, CCDC42, PRG4, LGSN, STAR, SLC10A6, PLGLB2, ITGBL1,
MAGEA2B, ZNF132, SHOX2, CST1, GLOD5, BPIFB1, ERICH6B, A3GALT2, NPPA, MORC1, CARD9, TBC1D21, OR13A1, SCGB1A1, SCML4, CMTM5, KCNC2, TIGIT, PCDHGA4, MS4A7, GPR142, KCNA5, CASQ1, WNT10B, ADAM18,
PLA2G5, SYT5, GOLGA8R, RGS8, SOSTDC1, OTOP2, SEC14L3, LY6G6C, KLK2, FSHR, PRR35, SMIM17, PLA2G12B, VAV1, GOLGA8Q, GPT, FXYD2, SNTN, CLEC2B, POPDC2, AQP1, MEIG1, ZC3H11B, AGBL4, GPBAR1,
NRGN, RBP4, VWC2L, FGF16, EPHB3, BOLA2, CHIA, CMPK2, NXF3, FGF4, MSANTD1, PXT1, PATE2, NNMT, PADI3, RGL4, PCDH12, OVCH1, GABRD, SLC35B1, NUBPL, SCRG1, TUBE1, CYS1, IDE,
SYT6, GTF3C5, CLN8, FNDC10, ACVR2B, PDE6C, ACTR3C, ATXN7L3B, ABTB3, MSC, LTC4S, CERS2, HPS1, ZNF251, CHMP2B, RBM39, TRIOBP, C19orf84, MAT1A, SUSD6, PTGER4, GNA13, BRF2, PACSIN1, EGFL8,
ZC3H6, GDF6, FUOM, ZNF724, ATXN1L, ZNF526, GPAT4, UBE2D3, LDLRAD3, MCAT, SYK, MAPK8IP3, TRMT2B, FXN, CDV3, LRRC23, TOP3A, C8orf33, FDX2, CASP9, RTKN, SERAC1, MAP3K14, GPR107, HSD17B11,
C1QTNF7, SFRP5, PRICKLE1, HOMER3, SGTA, ZNF845, NFKBIA, PDE6G, GPR82, ATAD3C, TMEM129, CSF2RA

Decreased expression (92):
- KLLN (killin, p53 regulated DNA replication inhibitor)
- ALOX12B (arachidonate 12-lipoxygenase, 12R type)
- CD70 (CD70 molecule)
- TICAM1 (TIR domain containing adaptor molecule 1)
- HRH3 (histamine receptor H3)
- RNASEL (ribonuclease L)
- PNPLA1 (patatin like domain 1, omega-hydroxyceramide transacylase)
- FZD1 (frizzled class receptor 1)
- BATF2 (basic leucine zipper ATF-like transcription factor 2)
- TMIGD2 (transmembrane and immunoglobulin domain containing 2)
- GH2 (growth hormone 2)
- ZNF804A (zinc finger protein 804A)
- SAMD11 (sterile alpha motif domain containing 11)
- SCRT1 (scratch family transcriptional repressor 1)
- TTC36 (tetratricopeptide repeat domain 36)
- GREM1 (gremlin 1, DAN family BMP antagonist)
- ADAM21 (ADAM metallopeptidase domain 21)
- ZBTB42 (zinc finger and BTB domain containing 42)
- SMARCB1 (SWI/SNF related BAF chromatin remodeling complex subunit B1)
- ASPG (asparaginase)
- VSTM1 (V-set and transmembrane domain containing 1)
- DNAJC5G (DnaJ heat shock protein family (Hsp40) member C5 gamma)
- EMP1 (epithelial membrane protein 1)
- CISH (cytokine inducible SH2 containing protein)
- ORM2 (orosomucoid 2)
- MAMLD1 (mastermind like domain containing 1)
- MFAP4 (microfibril associated protein 4)
- GADL1 (GAD like acidic amino acid decarboxylase 1)
- PGAM2 (phosphoglycerate mutase 2)
- UBQLNL (ubiquilin like)
- MAP3K4-AS1 (MAP3K4 antisense RNA 1)
- STAB2 (stabilin 2)
- ADH1A (alcohol dehydrogenase 1A (class I), alpha polypeptide)
- CCDC18 (coiled-coil domain containing 18)
- ETS2 (ETS proto-oncogene 2, transcription factor)
- CNTN2 (contactin 2)
- BTF3 (basic transcription factor 3)
- TRHDE (thyrotropin releasing hormone degrading enzyme)
- ANO2 (anoctamin 2)
- LARP1 (La ribonucleoprotein 1, translational regulator)
- PTK2 (protein tyrosine kinase 2)
- UPP2 (uridine phosphorylase 2)
- HS3ST5 (heparan sulfate-glucosamine 3-sulfotransferase 5)
- JAKMIP1 (janus kinase and microtubule interacting protein 1)
- NCS1 (neuronal calcium sensor 1)
- FERRY3 (FERRY endosomal RAB5 effector complex subunit 3)
- MAIP1 (matrix AAA peptidase interacting protein 1)
- KCNJ11 (potassium inwardly rectifying channel subfamily J member 11)
- RER1 (retention in endoplasmic reticulum sorting receptor 1)
- SRPRA (SRP receptor subunit alpha)
- RINL (Ras and Rab interactor like)
- LAPTM4A (lysosomal protein transmembrane 4 alpha)
- DDX52 (DExD-box helicase 52)
- WBP2NL (WBP2 N-terminal like)
- TUBB1 (tubulin beta 1 class VI)
- SARNP (SAP domain containing ribonucleoprotein)
- IGF2BP2 (insulin like growth factor 2 mRNA binding protein 2)
- DPM3 (dolichyl-phosphate mannosyltransferase subunit 3, regulatory)
- TAP1 (transporter 1, ATP binding cassette subfamily B member)
- CAPZB (capping actin protein of muscle Z-line subunit beta)
- ZKSCAN8 (zinc finger with KRAB and SCAN domains 8)
- PROB1 (proline rich basic protein 1)
- RASGRF1 (Ras protein specific guanine nucleotide releasing factor 1)
- TDRD6 (tudor domain containing 6)
- DUSP12 (dual specificity phosphatase 12)
- EIF4A1 (eukaryotic translation initiation factor 4A1)
- FZD9 (frizzled class receptor 9)
- CD47 (CD47 molecule)
- CILK1 (ciliogenesis associated kinase 1)
- MIA2 (MIA SH3 domain ER export factor 2)
- UPB1 (beta-ureidopropionase 1)
- AP5S1 (adaptor related protein complex 5 subunit sigma 1)
- NUDT8 (nudix hydrolase 8)
- HACD4 (3-hydroxyacyl-CoA dehydratase 4)
- PLP1 (proteolipid protein 1)
- NHLH2 (nescient helix-loop-helix 2)
- KLC3 (kinesin light chain 3)
- PLAC8 (placenta associated 8)
- ENTPD2 (ectonucleoside triphosphate diphosphohydrolase 2)
- E2F3 (E2F transcription factor 3)
- IAPP (islet amyloid polypeptide)
- RGPD1 (RANBP2 like and GRIP domain containing 1)
- PSMA2 (proteasome 20S subunit alpha 2)
- SERPINH1 (serpin family H member 1)
- H3C6 (H3 clustered histone 6)
- CENPX (centromere protein X)
- RNF14 (ring finger protein 14)
- NCAPD2 (non-SMC condensin I complex subunit D2)
- CCDC126 (coiled-coil domain containing 126)
- LSM11 (LSM11, U7 small nuclear RNA associated)
- CFAP161 (cilia and flagella associated protein 161)
- ZNF57 (zinc finger protein 57)
